Organism: Homo sapiens
Source: Harmonizome dataset LINCS L1000 CMAP Signatures of Differentially Expressed Genes for Small Molecules
Set type: small molecule perturbation
Association: gene-small molecule associations by differential expression of gene following small molecule perturbation
Measurement: gene expression by L1000 assay

Increased expression (22):
BID, ELANE, PTGDS, SDC2, CHST15, CA2, SCGB2A1, WNT5A, HBB, H1-2, S100A8, 1060P11.3, HSPA4, CSTA, CRYBG1, CYRIA, FOLR1, TPD52L1, IL1RN, FRY, CHN1, MMP9

Decreased expression (16):
- ACACB (acetyl-CoA carboxylase beta)
- CETN3 (centrin 3)
- CGA (glycoprotein hormones, alpha polypeptide)
- CLGN (calmegin)
- G0S2 (G0/G1 switch 2)
- GNG11 (G protein subunit gamma 11)
- KCNE4 (potassium voltage-gated channel subfamily E regulatory subunit 4)
- LIPA (lipase A, lysosomal acid type)
- NNMT (nicotinamide N-methyltransferase)
- RBPMS (RNA binding protein, mRNA processing factor)
- RGS2 (regulator of G protein signaling 2)
- RPA3 (replication protein A3)
- SERPINE1 (serpin family E member 1)
- TFF1 (trefoil factor 1)
- THBS4 (thrombospondin 4)
- TXNDC9 (thioredoxin domain containing 9)

Gene list: BRD-K61220632_LEOIDIN DIMETHYL ETHER_PC3_24.0_h_10.0_um
